Sinomenine_NCI-H661
Homo sapiens, Harmonizome dataset Tahoe Therapeutics Tahoe 100M Perturbation Atlas

Sinomenine perturbation in NCI-H661 cell line (Tahoe Therapeutics)

Set type: drug perturbation
Association: gene-drug perturbation associations by differential expression of gene following drug perturbation
Measurement: gene expression by RNA-seq

Increased expression (100):
TSC22D2 HDAC9 ZNF292 PCLO ANKRD33B ELF2 RAPGEF2 KMT2E TRIO NFAT5 TRA2A SEMA3C KMT2C USP3 USP53 DSCAM PUM2 NCOA2 MED13L SMG1 FOXP2 SCAF8 NCKAP1 ERRFI1 YAP1
HBS1L HIVEP2 COL5A2 UBR5 H1-0 OGA FBXO11 NCOA3 CDH10 MYO10 ZFAND3 EPB41L5 CDC73 WWC2 ADAM9 NUP58 LRP12 RICTOR KDM3A APP TRPS1 NCOA1 MARCHF6 MEF2A POLR2A
MTF2 HSP90AB1 NFIA NDUFV2 MEMO1 CDH19 GPCPD1 TRIM33 DENND4A DYRK1A XPO1 ANK2 PEAK1 JMJD1C SSBP2 PICALM NALF1 PDS5B EFNA5 MINDY2 TNKS2 KAT6A FOXO1 SIK3 CHD7
AKAP13 RAB1A PTK2 USP8 DMXL1 MYO6 XPO6 RYBP SIPA1L1 AFF4 RHEB RHOH QKI ZC3H13 PSME4 ARID2 PRKD1 FAF1 CHD1 ZSWIM6 CNOT4 MBOAT2 MSN CBFA2T2 PREPL

Decreased expression (100):
TMSB10, VIM, COL11A1, CADM2, PTMA, COL1A2, ERBB4, CTNNA3, MDK, RPL35A, RPS8, MARCKS, GPC3, TOP2A, ADGRL2, RPS16, NUCKS1, GULP1, NTM, RPL23, TENM3, ARL6IP1, KPNB1, CDH6, ITGAV,
ACTG1, ISG15, RPL31, MAP4, RAI1, CENPF, CNRIP1, TPT1, HSPB1, RPS25, ADGRV1, NCAM2, THOC2, MRPS6, MEIS2, RBMS3, HMCN1, RPS6, SNX6, SIPA1L3, KHDRBS1, UPP1, RPL36A, P4HB, RPS13,
DEK, CDH4, HS3ST5, SERF2, NRG1, ATP5F1B, NCOR1, S100A9, PPDPF, S100A10, SLIT2, PHIP, RPL11, SMIM44, LRRC4C, SBNO1, FTL, PSMA7, MTHFD1L, LYST, MAP1LC3B, ARHGAP15, PARD3B, TOMM20, ZCCHC7,
CALR, ZFP36L1, NR2F1, USH2A, TOX, PFN1, RPS12, SSR3, MYL12B, BCAT1, PBX3, ZFPM2, RPL5, PDIA3, GNAS, PCDH9, XIAP, FBXO17, ENO1, KIF4A, EXOC4, PRKAR2A, PABPC1, RPS14, CTNNA2
